# ARSK

Organism: Homo sapiens
Source: CM4AI KOLF21J CRISPRi Gene Perturbation Atlas, Harmonizome

Up-regulated genes (353):
PAX5, ADK, CFAP221, FBXL5, MED7, EIF4A1, LCORL, MAP6, IGIP, TENT5D, UPK3A, C6orf52, PRPSAP2, CHAC2, APOBEC3G, CFAP119, KCNE1, PCDHA13, PNCK, PLA2G2C, PARP15, CFAP52, CYP27B1, NFAT5, EXTL1,
SGK2, PKP1, CD22, ZMYND8, TBC1D10A, FCER1G, LHCGR, TBX20, VEGFD, ICAM4, KLHL6, HRH1, ZNF837, PADI4, CARNS1, SLC34A2, GRN, EMILIN1, SLAIN1, NFE2, IGSF10, CD79A, HGF, NRG3, NOP14,
NSG2, ANK2, SGPP2, KCNJ10, SLC35G5, SGCD, CEP55, FBXO15, BMI1, KLK6, CDS2, TMEM132D, AHRR, NPB, MYCT1, CLEC6A, ANKRD7, TOMT, SIGLEC7, CDHR4, SHE, LTB, DPY30, ZNF398, PLGLB1,
LGI1, ZNF799, PRSS36, TMEM86A, HTR4, MS4A15, IL4I1, HPCAL4, RPL23A, PPFIA1, ST3GAL3, GJB3, SVEP1, CLEC7A, SLC32A1, RBCK1, NOTCH4, FOXD1, GPRASP1, BEAN1, GRM1, IPO7, GLE1, GPHA2, ADPGK,
ASCC2, DMXL2, RBPJ, CPLX1, PRODH2, ZFAND4, HYKK, BACH1, HSPA14, CACNA2D3, HAUS8, CR1L, C4BPA, GEMIN5, NEURL1, MIXL1, EPO, ACP7, ZNF548, RAMP1, ZNF471, ONECUT1, ASB6, TMEM171, TPR,
ETNPPL, WDR64, RRAS2, ROM1, BCL2L10, ST6GALNAC1, MGAT4C, SCN7A, SLC4A1, FAM107B, NELFCD, SLC10A4, TLX2, C2CD2, LOC124900192, HRC, FGF6, KIF12, WNK2, ZNF276, THPO, MARK3, LRRC26, PHOX2A, MROH5,
DPP10, ZNF804A, CCDC28A, LDHB, WDR5B, BBS12, SCIN, DRAP1, F3, TMEM235, SOX15, TBCB, PMCH, ZNF556, TBC1D28, ASCL1, NQO1, HLF, TBC1D9, IL11, ZP1, MCTP1, KCNH7, NUTM2A, CLTRN,
LRRK2, GFRA3, TTC16, HMGCLL1, PRICKLE1, RAB2A, CD36, KIRREL1, ADAMTS10, TSSK6, SOX10, OLAH, TESK1, BARX1, ELN, ASAH2B, C1R, TMT1B, TEX13C, RPH3A, BORCS6, AMY2B, CD86, CFAP141, OAF,
CELF6, ELMOD1, SERPINB4, SERP1, CHL1, CNTF, MLANA, TAS2R31, VPS13D, KRTAP5-11, FRMD1, RTL5, GRIN1, BMP2, ODAD1, OR2AT4, UCHL3, EIF3M, TMEM126A, ABHD1, BLOC1S3, ARHGAP20, FAM107A, MED20, MYT1L,
DNAJC11, SULT1C4, SERPIND1, CFAP99, TAF3, RBM24, RASSF10, RASGRP3, CD101, CSRNP1, ZBTB12, BCR, CD177, LSP1, CNTN5, BRF2, SOX21, H2BC3, PBDC1, SUMO1, TTLL2, SOST, CMTM2, PANK2, MAB21L4,
GPR17, TMEM179, DNAJC22, HS3ST3A1, AGBL4, RAB3IL1, CFAP65, TMEM143, MYO1G, PRICKLE2, SKOR2, HAPSTR2, CYYR1, MSH6, TBX15, MAGEA12, MC5R, QARS1, RHBDD2, DUSP11, RAPGEF5, MAB21L3, ADGRB3, CCDC154, NR1H4,
IFI27, ABLIM3, THEMIS, DEUP1, DENND2D, LRRN4CL, RGS20, MYO7A, SLC26A7, SLC17A8, B3GALNT2, TSSK3, KEL, CFTR, KRTDAP, ABCC2, PCDHGB3, CNGA4, KLHDC9, SHISA8, CCN5, FAM186A, CFAP100, C11orf16, INSIG2,
PABPC5, CREM, FAM135B, SLC22A31, RHOB, SLC46A3, FGR, ADAM33, EVPLL, PLCD1, COL14A1, MUC1, TMEM278, CIAO2B, MYL5, GABRB1, OTOG, ISL2, JUNB, PNLIPRP1, AMH, FRS3, AMOTL2, COPS2, CCDC194,
LTAP1, CRYGS, ARHGEF25, PAX7, DIO1, P2RY8, SPATS1, CNKSR2, SLC49A3, CSDC2, AGL, OR52A5, NPTX1, KCNIP3, GTPBP8, SPAM1, PCDHGA9, FBLN5, GOLGA8N, NTN5, SUGCT, UGT2A1, HHLA2, DLX4, ARHGEF6,
ZBTB33, TIGD2, TRPV2
